Lidocaine (hydrochloride)_NCI-H2347
Homo sapiens, Harmonizome dataset Tahoe Therapeutics Tahoe 100M Perturbation Atlas

Lidocaine (hydrochloride) perturbation in NCI-H2347 cell line (Tahoe Therapeutics)

Set type: drug perturbation
Association: gene-drug perturbation associations by differential expression of gene following drug perturbation
Measurement: gene expression by RNA-seq

Increased expression (100):
ITGA2, MYH9, LAMC2, PLEC, TRIO, SAMD4A, AHNAK, LAMB3, TMSB4X, DSPP, EXT1, LPP, LOC112694756, HSP90AB1, YWHAZ, EFNA5, FBXO32, MACF1, AKAP13, UBC, KRT7, LMO7, NAV2, ACTG1, PARP14,
ERRFI1, INPP4B, ELL2, TM4SF1, DCBLD2, IQGAP1, RAB11FIP1, ZBTB20, MYO6, FN1, ERBIN, DSG2, DSCAM, ZSWIM6, MYO5B, RALGPS2, EGFR, FLNB, PGBD5, TEAD1, APLP2, MICAL3, MYO10, MSN, VGLL3,
FLNA, ATP2B4, MAP1B, CTNNA1, DYNC1H1, SMAD3, AHNAK2, HSP90AA1, SMURF1, EZR, ABL2, H1-0, GAPDH, PTK2, ARHGAP5, CSNK1A1, SDC4, P4HA1, EIF4G2, FNDC3B, IFI27, ALCAM, PPARD, CD44, BZW1,
MACC1, RNF213, ARHGEF3, SOX4, OSMR, RHOA, EEF2, ATXN1, DDX60, CTNNB1, AFF4, STAT1, SIPA1L1, KRT18, MX1, TPI1, RPL3, TPM3, RCOR1, ABCA1, ERO1A, PATJ, LY6E, UBE2H, HDLBP

Decreased expression (100):
PTMA, FTL, RPL35A, RPS23, HMGA1, RPL9, HSPA5, RPS29, SCD, RPLP1, RNF145, RPS13, TMSB10, RBPJ, RPL31, TSC22D2, KMT2E, SLC38A1, NAMPT, ISG15, RPL37A, TFG, RPS8, BHLHE40, CCNL1,
RPS25, UQCRB, RPL34, RPS27, NUP58, CRABP2, SREK1, DHX15, RPS10, GARS1, QKI, USP3, PHLDA2, DHX9, MAP4K5, HSP90B1, MXD1, ENO2, SLC5A3, MARCHF6, MSMO1, RPS19, RPS27A, RPL28, TPT1,
RPS17, RPS14, KPNB1, SELENOK, RPLP2, IER3, FOSL1, RHEB, PTP4A2, RPL36, RRAS2, FXR1, EIF1, RPS16, FAM162A, IARS1, RPS24, RPL38, EIF2S2, DYRK1A, RPL36A, RPL11, HNRNPDL, CNOT2, RPS15,
G2E3, IFRD1, TMEM131L, FTH1, MRPS6, RYK, NFKBIA, RPS20, OLA1, PUM2, PDS5B, RIPK2, MIER1, RPL12, RPS2, SFTPA1, BTAF1, PNISR, B2M, VAPA, CD83, PIK3C2A, DENND4A, PPP1R15B, HMGB1
